Organism: Homo sapiens
Source: Harmonizome dataset Tahoe Therapeutics Tahoe 100M Perturbation Atlas
Set type: drug perturbation
Association: gene-drug perturbation associations by differential expression of gene following drug perturbation
Measurement: gene expression by RNA-seq

Increased expression (100):
FTH1, MT2A, RPS12, ERRFI1, HSP90AA1, TXNIP, RPL12, HSP90AB1, ZFP36L1, RPL36, B2M, RPS19, SDK1, BNIP3L, RPS6, RPL26, PLEKHA4, EEF2, SRRM2, CAPRIN2, DST, PCBP2, RPS3, FTL, RPL37A,
SLK, ENO2, DDX41, MT1X, PLIN2, RPS17, RPS27, BIRC3, NFKBIA, RPL3, TPM3, CCNL1, VEGFA, ENO1, RACK1, PHLDA1, RPL31, PCDH1, RPL27, F2R, RPLP2, RPS18, PPP1R15A, ZNF638, RPL37,
FMNL2, POTEF, EIF5, PRELID2, RPS2, RPS14, HIVEP2, EIF2AK2, SFTPA2, JUN, KMT2E, SLCO4A1, BRD2, ANKRD36, ANGPTL4, EEF1G, TPI1, RPL23, MSN, HLA-A, EIF4G1, RPL35A, ZMIZ1, HLA-B, ARRDC3,
KTN1, DNAJC5, AREG, RCOR1, SERPINE1, P4HA1, PTP4A2, IFITM1, SRSF11, ADM, AGTPBP1, PABPN1, MYH9, PLK2, PDE10A, RPL35, CXCL8, MYADM, OGT, LGALS3, DIAPH1, TNFRSF6B, GYS1, ATP2B4, OSBPL8

Decreased expression (100):
HSPA5, GAPDH, HSP90B1, DLG1, SRGAP1, TM4SF1, AHNAK, VIM, SMURF2, CD44, ACTG1, SRGN, EHBP1, TXNRD1, APP, LOC112694756, KPNB1, RIGI, TP63, IMMP2L, CANX, GNB1, AP3B1, ERO1A, ANXA1,
HNRNPA2B1, ASAP1, ZMYND8, PABPC1, RASSF8, HDLBP, SLC38A2, ADGRG6, PPP2R2A, SCD, PGK1, CFAP299, TMEM123, RAI1, PHLDB2, SLC25A36, SERPINB9, WARS1, GNAS, GCNT2, MARCHF6, ARL6IP1, SEMA3C, KHDRBS1, PSD3,
SBF2, VCL, ARF1, RABGEF1, FBXO11, PTK2, PRKDC, NFAT5, ZC3HAV1, PYGB, SEMA3A, RAB1A, DDX60L, CAVIN1, EMP1, TNS3, MAP4, HNRNPK, OLA1, ANKRD28, ANLN, STK17A, TAS2R14, MIB1, RPS24,
RPLP0, WDR45B, ANKRD17, ZFAND3, TOP1, ANKHD1, LDHA, PTMA, OSMR, FUS, BZW1, SMCHD1, KDM3A, EXOC4, RTN4, LRPPRC, GPRC5A, KPNA4, SENP6, NF1, ZMYM2, SBNO1, IL1RAPL1, TNPO1, RHEB

Gene list: Fluvoxamine (maleate)_MIA PaCa-2
Fluvoxamine (maleate) perturbation in MIA PaCa-2 cell line (Tahoe Therapeutics)
